BRD-K78439758
Homo sapiens, Harmonizome dataset LINCS L1000 CMAP Chemical Perturbation Consensus Signatures

Set type: small molecule perturbation
Association: gene-small molecule associations by differential expression of gene following small molecule perturbation
Measurement: gene expression by L1000 assay

Increased expression (210):
MAD2L1BP, ATP6V0B, DSG2, SLC31A2, CHMP6, MTX2, PEX2, SFMBT1, XPNPEP1, CADM1, AOPEP, CES1, LSM6, EXOSC8, NEK3, KIF5C, PDS5B, SLC35F6, R3HDM2, DCLRE1C, CAMK2A, CDKN1A, SERINC5, PIGB, SIRPA,
KCNK1, GNAI2, CBFA2T2, FAS, SEC23A, EAPP, GNL3, HSD17B1, C1QTNF3, CCK, CA6, TIMM17B, GRP, DNAJB12, GDF9, CAMKV, RPSA, HAL, CENPN, PANK2, CEP170B, GTF2E1, ADIRF, SERF2, SV2B,
ETFA, C2orf72, SLC7A4, GREB1L, COL10A1, GJB5, ELOVL2, RASAL1, IKBKG, TM2D3, KCTD9, POLR2K, JMJD7, TSPAN8, NDUFC1, PPCS, NOD2, SEMA4G, PCSK6, NEIL3, SMARCC1, VPS54, GYG2, ARPC2, N4BP2L2,
SLC12A5, SEC61B, ZNF804A, VAPB, RNASEH1, NOS1AP, RFC3, FXYD3, CACNG3, SPAG1, CPN1, ALG5, ABHD3, TLK1, ABCA4, MLH1, SPINT3, PTGER3, HSPBAP1, SNRPG, IGFLR1, IER3IP1, CDC123, FBXO41, UBE2V2,
FILIP1L, XRCC5, PTAFR, TGS1, ZFAND1, UBE2E3, RPS27L, RPL15, MYD88, DMAC2L, TRIM27, THBS4, MAFG, ORMDL2, DAPK1, EBAG9, ZNF638, ATRNL1, AVPI1, GPR22, STXBP5L, LUC7L2, OLFML2B, LINC03124, B4GALNT1,
OIP5, AKAP11, ATP2B2, FCF1, GAD2, NRBP1, CEBPA, TRA2A, LARGE1, COL14A1, ACAT2, SLC17A7, PGAP4, TIMM8B, EIF4E2, KPLCE, IL1R2, TOM1L2, NFYB, HOXD3, GSTM1, TIMM23, TDP2, TRMO, MACIR,
GABRA5, MACROH2A2, ADPGK, UGP2, ASIC2, TCEAL2, COPS5, MMD, CARD8, OASL, SNAI2, GFUS, NOL4, CDSN, SCN3B, BICD2, GPR87, MAB21L4, ID2, OAZ1, MOCS2, OR1F2P, RPL39L, CAB39, UQCR11,
LILRB2, CIRBP, PDE8A, POLM, HOXD11, PLIN1, CCDC177, FAM114A2, SIGMAR1, HOXC4, MAFB, CEPT1, PDCD4, ARHGAP32, LSM5, ABHD4, FAAP24, APOBEC3C, AP4S1, ACR, CFAP20, PHF20L1, RPS15, CASZ1, WNT10B,
NEK7, RALB, KPNB1, SLC66A2, TMEM164, CPB2, PPIB, TXNL4A, MDH1, TGIF1

Decreased expression (190):
PLPP3, ICAM4, EIF2D, CD247, PSG9, ALOX5AP, CXCL1, CD2BP2, CXCL5, CSF1, RND3, GRAMD4, PPFIA4, ADAMTS1, SCN4A, CXCR4, TAS2R9, S100A6, DDAH1, MAN1C1, LCK, PTP4A2, EMC1, ARL2, NEU2,
CDH15, TPST2, CUTA, WRNIP1, TMEM120B, RUNX2, CXCL6, DEXI, HMCES, GALNT7, SCARF1, TIMP1, STUB1, KLRB1, CD3D, ARHGEF7, CD7, CNR1, ADAMTS7, LY9, ZKSCAN8, TTC13, ETV3, S1PR2, STK17A,
KCTD12, PRKAB1, LDLRAP1, JUND, WSCD1, SCARB2, PDZD7, TNIP2, RALGDS, RBM8A, MMRN1, GPATCH2L, BIN1, ZNF702P, CHI3L1, EFNB2, TBC1D22B, TPCN1, CHST7, KAZN, FYN, RENBP, WWOX, PCGF2, PBXIP1,
ARSJ, GLG1, MMP7, OTOR, RHCE, PPP2R5E, ESR1, GATAD2A, MYBPH, MYCT1, ASXL1, PIGQ, PRKCQ, TRMT1, ITGA4, SLC9A7, CCDC28B, ZBTB38, ARMCX6, OLFML2A, MYL4, CD3E, DCAF13, CEACAM21, CARD9,
FLNC, C1QTNF1, TBX4, MYL9, SOCS3, MAPKAPK2, CXCL2, GYPA, SUGP1, ACADVL, ABCB9, GABRA6, ARMCX2, TSPAN5, GNL2, CADM4, MACROD1, GRIA4, CD207, BCL2, PLOD1, ADAMTS8, SULT1A2, PITPNC1, LPCAT1,
TMOD1, ECI1, CNKSR1, ZSCAN18, LCP2, SIGIRR, LDOC1, SIPA1, PLEKHB1, GIMAP4, TNFRSF25, ENO2, ULBP1, ICAM1, USP21, ACSS3, AAMDC, CRYAB, MICALL2, RPL23AP7, IL2RB, APOE, PCMT1, GGTLC1, KCNJ14,
GLRB, NAV2, SF3B4, TTC28, ACAP1, HIP1, M6PR, MRM3, BPGM, PAM, KEL, RUNX1, POMT1, ADD1, GGT1, SDHA, FAM131A, NFASC, HLA-DQB2, SMURF1, PTPN4, PDE1C, RRN3, CD2, CER1,
ADORA1, PRKN, RSAD1, CERT1, GIMAP5, FGF1, USP48, LAMP1, GFAP, ARHGAP22, HCN2, GNAT3, SUN2, CSF2, PRL
